Gene set: BRD-A47829399_artesunate_PC3_24.0_h_10.0_um
Species: Homo sapiens
Database: Harmonizome dataset LINCS L1000 CMAP Signatures of Differentially Expressed Genes for Small Molecules
Set type: small molecule perturbation
Association: gene-small molecule associations by differential expression of gene following small molecule perturbation
Measurement: gene expression by L1000 assay

Increased expression (78):
- PCK2 (phosphoenolpyruvate carboxykinase 2, mitochondrial)
- TUFT1 (tuftelin 1)
- PMAIP1 (phorbol-12-myristate-13-acetate-induced protein 1)
- GPM6B (glycoprotein M6B)
- CTH (cystathionine gamma-lyase)
- MMP3 (matrix metallopeptidase 3)
- TOX3 (TOX high mobility group box family member 3)
- CHGB (chromogranin B)
- ALAS1 (5'-aminolevulinate synthase 1)
- RGS5 (regulator of G protein signaling 5)
- LGALS4 (galectin 4)
- APBB2 (amyloid beta precursor protein binding family B member 2)
- ATF3 (activating transcription factor 3)
- 1060P11.3
- TRD (T cell receptor delta locus)
- TCEA1 (transcription elongation factor A1)
- CDKN1A (cyclin dependent kinase inhibitor 1A)
- SLC7A1 (solute carrier family 7 member 1)
- GAGE3
- STC2 (stanniocalcin 2)
- SLC7A11 (solute carrier family 7 member 11)
- XPOT (exportin for tRNA)
- CXCL3 (C-X-C motif chemokine ligand 3)
- THBD (thrombomodulin)
- EPAS1 (endothelial PAS domain protein 1)
- SLC3A2 (solute carrier family 3 member 2)
- ARMCX2 (armadillo repeat containing X-linked 2)
- RSL24D1 (ribosomal L24 domain containing 1)
- MTHFD2 (methylenetetrahydrofolate dehydrogenase (NADP+ dependent) 2, methenyltetrahydrofolate cyclohydrolase)
- NUPR1 (nuclear protein 1, transcriptional regulator)
- XBP1 (X-box binding protein 1)
- MAP1LC3B (microtubule associated protein 1 light chain 3 beta)
- PDGFA (platelet derived growth factor subunit A)
- WIPI1 (WD repeat domain, phosphoinositide interacting 1)
- CCPG1 (cell cycle progression 1)
- DDIT4 (DNA damage inducible transcript 4)
- ARHGEF2 (Rho/Rac guanine nucleotide exchange factor 2)
- FKBP11 (FKBP prolyl isomerase 11)
- IL1B (interleukin 1 beta)
- PYCR1 (pyrroline-5-carboxylate reductase 1)
- MMP1 (matrix metallopeptidase 1)
- TRIB3 (tribbles pseudokinase 3)
- HMOX1 (heme oxygenase 1)
- TRDV3 (T cell receptor delta variable 3)
- IL1A (interleukin 1 alpha)
- GTPBP2 (GTP binding protein 2)
- RPS6KA2 (ribosomal protein S6 kinase A2)
- AARS1 (alanyl-tRNA synthetase 1)
- SERPINI1 (serpin family I member 1)
- DDIT3 (DNA damage inducible transcript 3)
- ZSCAN18 (zinc finger and SCAN domain containing 18)
- GFPT1 (glutamine--fructose-6-phosphate transaminase 1)
- PAPSS2 (3'-phosphoadenosine 5'-phosphosulfate synthase 2)
- GARS1 (glycyl-tRNA synthetase 1)
- PSAT1 (phosphoserine aminotransferase 1)
- ADAMDEC1 (ADAM like decysin 1)
- EGFR (epidermal growth factor receptor)
- CD55 (CD55 molecule (Cromer blood group))
- IFI27 (interferon alpha inducible protein 27)
- SLC38A1 (solute carrier family 38 member 1)
- GRB10 (growth factor receptor bound protein 10)
- EIF4EBP1 (eukaryotic translation initiation factor 4E binding protein 1)
- ASNS (asparagine synthetase (glutamine-hydrolyzing))
- REG1A (regenerating family member 1 alpha)
- SCG5 (secretogranin V)
- IER3 (immediate early response 3)
- CEMIP (cell migration inducing hyaluronidase 1)
- CBS (cystathionine beta-synthase)
- CXCL2 (C-X-C motif chemokine ligand 2)
- VEGFA (vascular endothelial growth factor A)
- MARS1 (methionyl-tRNA synthetase 1)
- PTP4A1 (protein tyrosine phosphatase 4A1)
- FBN2 (fibrillin 2)
- WARS1 (tryptophanyl-tRNA synthetase 1)
- SLC1A4 (solute carrier family 1 member 4)
- PHGDH (phosphoglycerate dehydrogenase)
- SLC7A5 (solute carrier family 7 member 5)
- GADD45A (growth arrest and DNA damage inducible alpha)

Decreased expression (81):
- RRM1 (ribonucleotide reductase catalytic subunit M1)
- ZWINT (ZW10 interacting kinetochore protein)
- PTDSS1 (phosphatidylserine synthase 1)
- WWTR1 (WW domain containing transcription regulator 1)
- RFC5 (replication factor C subunit 5)
- SOX4 (SRY-box transcription factor 4)
- ENO1 (enolase 1)
- DNAJC9 (DnaJ heat shock protein family (Hsp40) member C9)
- TYMS (thymidylate synthetase)
- HSPB8 (heat shock protein family B (small) member 8)
- CRYZ (crystallin zeta)
- MYBL2 (MYB proto-oncogene like 2)
- NR2F2 (nuclear receptor subfamily 2 group F member 2)
- SLC16A3 (solute carrier family 16 member 3)
- ATAD2 (ATPase family AAA domain containing 2)
- EBP (EBP cholestenol delta-isomerase)
- RRM2 (ribonucleotide reductase regulatory subunit M2)
- GINS1 (GINS complex subunit 1)
- STIP1 (stress induced phosphoprotein 1)
- GMNN (geminin DNA replication inhibitor)
- RFC2 (replication factor C subunit 2)
- DHFR (dihydrofolate reductase)
- FEN1 (flap structure-specific endonuclease 1)
- TFDP1 (transcription factor Dp-1)
- TGM2 (transglutaminase 2)
- GINS2 (GINS complex subunit 2)
- MCM3 (minichromosome maintenance complex component 3)
- HSPA8 (heat shock protein family A (Hsp70) member 8)
- MYB (MYB proto-oncogene, transcription factor)
- MCM7 (minichromosome maintenance complex component 7)
- PFKP (phosphofructokinase, platelet)
- ICMT (isoprenylcysteine carboxyl methyltransferase)
- PCLAF (PCNA clamp associated factor)
- TNFSF10 (TNF superfamily member 10)
- MCM4 (minichromosome maintenance complex component 4)
- NCAPD3 (non-SMC condensin II complex subunit D3)
- MCM6 (minichromosome maintenance complex component 6)
- SPR (sepiapterin reductase)
- IL27RA (interleukin 27 receptor subunit alpha)
- MAFB (MAF bZIP transcription factor B)
- CBR3 (carbonyl reductase 3)
- MTHFD1 (methylenetetrahydrofolate dehydrogenase, cyclohydrolase and formyltetrahydrofolate synthetase 1)
- BNIP3 (BCL2 interacting protein 3)
- EGR3 (early growth response 3)
- DBI (diazepam binding inhibitor, acyl-CoA binding protein)
- CRYBG1 (crystallin beta-gamma domain containing 1)
- ANKRD10 (ankyrin repeat domain 10)
- IGF1 (insulin like growth factor 1)
- CDC25A (cell division cycle 25A)
- TUBB (tubulin beta class I)
- ZBTB18 (zinc finger and BTB domain containing 18)
- CILP (cartilage intermediate layer protein)
- TCN1 (transcobalamin 1)
- B3GNT1
- SORD (sorbitol dehydrogenase)
- HOXA10 (homeobox A10)
- LMNB1 (lamin B1)
- FBLN1 (fibulin 1)
- MRPS12 (mitochondrial ribosomal protein S12)
- GPX3 (glutathione peroxidase 3)
- PCNA (proliferating cell nuclear antigen)
- ACTN1 (actinin alpha 1)
- CCND3 (cyclin D3)
- DTL (denticleless E3 ubiquitin protein ligase adapter)
- DLGAP5 (DLG associated protein 5)
- F12 (coagulation factor XII)
- KCTD12 (potassium channel tetramerization domain containing 12)
- DNAJA1 (DnaJ heat shock protein family (Hsp40) member A1)
- BIRC5 (baculoviral IAP repeat containing 5)
- VCAN (versican)
- MCM10 (minichromosome maintenance 10 replication initiation factor)
- MCM2 (minichromosome maintenance complex component 2)
- BAG3 (BAG cochaperone 3)
- GPI (glucose-6-phosphate isomerase)
- TK1 (thymidine kinase 1)
- SPDEF (SAM pointed domain containing ETS transcription factor)
- TGFBR2 (transforming growth factor beta receptor 2)
- KIF20A (kinesin family member 20A)
- STMN1 (stathmin 1)
- CCNE2 (cyclin E2)
- CDCA4 (cell division cycle associated 4)
